Organism: Homo sapiens
Source: Harmonizome dataset CM4AI KOLF21J CRISPRi Gene Perturbation Atlas
Set type: gene perturbation
Association: gene-gene perturbation associations by differential expression of gene A following perturbation of gene B
Measurement: gene expression by RNA-seq

Increased expression (269):
SDR16C5, CXCR6, PTCRA, TLR4, ZAP70, TG, ELOVL3, BHLHA9, NAPSA, LOC112694756, ALX3, SLC26A4, SLC26A1, SPACDR, OTOF, PRAM1, IGFBP7, PRSS38, ARGFX, LY6G6C, SLC6A4, C5orf46, DCST1, ENTHD1, IRX1,
CCR3, SCNN1G, GREM2, A1CF, FAM163A, TNR, SMKR1, MLC1, HIGD2B, ADAT3, SMC1B, LCN12, TRPV6, SFTPB, GDF7, OR2D3, ACVRL1, IL16, NPIPA3, RDH8, DOK7, SPDEF, XKR3, EPHB3, C1orf87,
CFC1, ITIH4, ARMCX5-GPRASP2, ANKRD30B, LGALS2, MPL, AIRE, TAS2R19, MUC20, NPC1L1, FCGR2B, PVRIG, SPDYE6, SLC22A16, P2RY6, NTRK2, GOLGA7B, TMEM212, TMPRSS11F, REG4, NR1I3, CLDN2, OR8D4, FCER2, HPR,
THPO, CCR6, AMBP, IRF8, MEOX1, RNF17, PASD1, GDF10, FAP, C1QL3, C1QTNF1, OR2L2, LRG1, PRR18, PECAM1, ANKRD34A, MUC5B, PDZD9, NRAP, MYH13, SLC46A2, BTN1A1, PRELP, TRIM15, GFRA3,
TCHH, TNFSF15, TRPV3, TSLP, TBXA2R, ODF4, GSG1, COMP, P2RX6, P2RX1, CATIP, RELN, CCDC27, RTL9, HTR1E, CCN6, WFDC6, OAZ3, PLET1, F2RL3, TRADD, SERINC4, GK3, PTPN20, KCNV1,
VWA3A, HMGB4, NXF2B, H2BK1, SPMIP11, ERVV-2, SPMAP1, GPR146, WNT10B, CLEC1A, TMPPE, SMIM43, MPIG6B, OR52N4, PLA2G12B, DMRT3, PRH2, SOSTDC1, NCR3, LHX5, C10orf105, ATOH7, KCNC2, SMYD1, HSF4,
MYH6, SPIC, SPI1, ALOX15B, LPAR5, FAM25G, CLCA1, KRT80, PSMA8, TTC36, TAS2R46, CEACAM8, OXER1, POPDC2, ZNF726, ESAM, CCDC154, HOXD13, EFCAB3, ESS2, CCN3, RGS11, NOG, RESP18, AQP6,
ERICH4, STING1, DYDC1, IKBIP, DGKA, NHEJ1, KIRREL1, ZMAT4, CTTN, KIF1A, BCDIN3D, SLU7, PARS2, ZNF12, FAM110D, ARL1, TGM1, UQCC3, MYO1D, ISCA2, SNAP29, HOMER2, ARNT2, MIMS2, ZNF682,
NHERF2, EIF2B2, SMARCC2, NOSIP, GDPD5, PEX39, SACK1D, KAZALD1, H3-7, CYGB, LGR5, FAM78A, CXCL13, CCR10, GPX2, CEBPA, KLHL10, ANO3, EPHX4, EPCIP, DPPA2, ADGRE2, MFN2, ZMYND11, RAP1GDS1,
SLC7A1, SPC25, TRA2A, LBHD1, KCTD4, CLNS1A, FYN, INTS8, TSPAN9, NOL4, ING1, PCYT2, TIMM17A, LARGE1, ARHGAP23, COPRS, POU2F1, SIPA1L3, MEF2D, NUDT8, ACTR2, RGS10, CDO1, LLGL2, TMED1,
MYBBP1A, MELK, CFAP96, PTPRG, GSDMD, USB1, TNFRSF8, TFAM, SLC35F5, TPP2, ATF7IP2, NIPSNAP2, TAF11, TEX264, PDGFA, SETX, ZKSCAN4, CLDN4, EMC4

Decreased expression (143):
- DEGS2 (delta 4-desaturase, sphingolipid 2)
- H2BC10 (H2B clustered histone 10)
- PDE4D (phosphodiesterase 4D)
- PLEK2 (pleckstrin 2)
- MAP3K4-AS1 (MAP3K4 antisense RNA 1)
- GGN (gametogenetin)
- USP26 (ubiquitin specific peptidase 26)
- PCDHGA9 (protocadherin gamma subfamily A, 9)
- RRH (retinal pigment epithelium-derived rhodopsin homolog)
- WDR87 (WD repeat domain 87)
- IL5RA (interleukin 5 receptor subunit alpha)
- CLEC4G (C-type lectin domain family 4 member G)
- CLNK (cytokine dependent hematopoietic cell linker)
- HSF5 (heat shock transcription factor 5)
- CNTN3 (contactin 3)
- TMEM86B (transmembrane protein 86B)
- ACSM1 (acyl-CoA synthetase medium chain family member 1)
- TIMD4 (T cell immunoglobulin and mucin domain containing 4)
- AQP4 (aquaporin 4)
- DEFB134 (defensin beta 134)
- JAKMIP2 (janus kinase and microtubule interacting protein 2)
- LOC390937
- ADGRE3 (adhesion G protein-coupled receptor E3)
- GYS2 (glycogen synthase 2)
- GPRC6A (G protein-coupled receptor class C group 6 member A)
- OR2AG1 (olfactory receptor family 2 subfamily AG member 1)
- C11orf86 (chromosome 11 open reading frame 86)
- TMEM225B (transmembrane protein 225B)
- LGALS14 (galectin 14)
- MYLK3 (myosin light chain kinase 3)
- SLC9C2 (solute carrier family 9 member C2 (putative))
- BCL2L10 (BCL2 like 10)
- GCC1 (GRIP and coiled-coil domain containing 1)
- MLIP (muscular LMNA interacting protein)
- RAI2 (retinoic acid induced 2)
- MESP1 (mesoderm posterior bHLH transcription factor 1)
- FOXJ1 (forkhead box J1)
- TTLL2 (tubulin tyrosine ligase like 2)
- HS6ST3 (heparan sulfate 6-O-sulfotransferase 3)
- ZNF365 (zinc finger protein 365)
- DIO2 (iodothyronine deiodinase 2)
- CD151 (CD151 molecule (Raph blood group))
- CRADD (CARD and death domain containing adaptor protein)
- MMAA (metabolism of cobalamin associated A)
- PKHD1 (PKHD1 ciliary IPT domain containing fibrocystin/polyductin)
- LRRC4C (leucine rich repeat containing 4C)
- CADM2 (cell adhesion molecule 2)
- RFXANK (regulatory factor X associated ankyrin containing protein)
- CFDP1 (chromatin remodeling protein CFDP1)
- RPS3 (ribosomal protein S3)
- EBF1 (EBF transcription factor 1)
- GALNT17 (polypeptide N-acetylgalactosaminyltransferase 17)
- CYP19A1 (cytochrome P450 family 19 subfamily A member 1)
- ELP5 (elongator acetyltransferase complex subunit 5)
- MYO15A (myosin XVA)
- FBXL2 (F-box and leucine rich repeat protein 2)
- FOXK2 (forkhead box K2)
- RCN3 (reticulocalbin 3)
- TESMIN (testis expressed metallothionein like protein)
- SYS1 (SYS1 golgi trafficking protein)
- ZNF248 (zinc finger protein 248)
- ADARB2 (adenosine deaminase RNA specific B2 (inactive))
- MEIS3 (Meis homeobox 3)
- EPSTI1 (epithelial stromal interaction 1)
- VSIG1 (V-set and immunoglobulin domain containing 1)
- DHRS7B (dehydrogenase/reductase 7B)
- SHOX (SHOX homeobox)
- MINAR1 (membrane integral NOTCH2 associated receptor 1)
- B3GNT2 (UDP-GlcNAc:betaGal beta-1,3-N-acetylglucosaminyltransferase 2)
- COL9A2 (collagen type IX alpha 2 chain)
- JMJD4 (jumonji domain containing 4)
- CERCAM (cerebral endothelial cell adhesion molecule)
- FBP1 (fructose-bisphosphatase 1)
- CIAO1 (cytosolic iron-sulfur assembly component 1)
- MFNG (MFNG O-fucosylpeptide 3-beta-N-acetylglucosaminyltransferase)
- COPS7A (COP9 signalosome subunit 7A)
- EIF1B (eukaryotic translation initiation factor 1B)
- SHISA9 (shisa family member 9)
- HNRNPF (heterogeneous nuclear ribonucleoprotein F)
- MBOAT2 (membrane bound glycerophospholipid O-acyltransferase 2)
- VCAN (versican)
- PEX11G (peroxisomal biogenesis factor 11 gamma)
- DLG2 (discs large MAGUK scaffold protein 2)
- RAD51B (RAD51 paralog B)
- LRTM1 (leucine rich repeat transmembrane protein 1)
- CSRNP2 (cysteine and serine rich nuclear protein 2)
- AGMO (alkylglycerol monooxygenase)
- ZNF717 (zinc finger protein 717)
- UBXN6 (UBX domain protein 6)
- PDZD11 (PDZ domain containing 11)
- MCM5 (minichromosome maintenance complex component 5)
- RPS23 (ribosomal protein S23)
- RFTN1 (raftlin, lipid raft linker 1)
- ODAD1 (outer dynein arm docking complex subunit 1)
- FAM20A (FAM20A golgi associated secretory pathway pseudokinase)
- PARVB (parvin beta)
- JAG2 (jagged canonical Notch ligand 2)
- LCN2 (lipocalin 2)
- CEBPB (CCAAT enhancer binding protein beta)
- POLR2F (RNA polymerase II, I and III subunit F)
- MRPL33 (mitochondrial ribosomal protein L33)
- TMSB4X (thymosin beta 4 X-linked)
- AS3MT (arsenite methyltransferase)
- ADGRL3 (adhesion G protein-coupled receptor L3)
- SFMBT2 (Scm like with four mbt domains 2)
- ANKRD37 (ankyrin repeat domain 37)
- NGLY1 (N-glycanase 1)
- SERPINH1 (serpin family H member 1)
- UTP3 (UTP3 small subunit processome component)
- CRABP2 (cellular retinoic acid binding protein 2)
- BEGAIN (brain enriched guanylate kinase associated)
- GNS (glucosamine (N-acetyl)-6-sulfatase)
- ALKAL2 (ALK and LTK ligand 2)
- BRI3 (brain protein I3)
- ATXN3 (ataxin 3)
- OTUD1 (OTU deubiquitinase 1)
- HIKESHI (heat shock protein nuclear import factor hikeshi)
- SPDYE10 (speedy/RINGO cell cycle regulator family member E10)
- KCNMB2 (potassium calcium-activated channel subfamily M regulatory beta subunit 2)
- C12orf42 (chromosome 12 open reading frame 42)
- COL6A1 (collagen type VI alpha 1 chain)
- SPICE1 (spindle and centriole associated protein 1)
- CLCN6 (Cl-/H+ antiporter 6)
- NEK4 (NIMA related kinase 4)
- SGCB (sarcoglycan beta)
- SYAP1 (synapse associated protein 1)
- RFESD (Rieske Fe-S domain containing)
- RBPMS2 (RNA binding protein, mRNA processing factor 2)
- TATDN3 (TatD DNase domain containing 3)
- CHCHD5 (coiled-coil-helix-coiled-coil-helix domain containing 5)
- PTDSS2 (phosphatidylserine synthase 2)
- LSM10 (LSM10, U7 small nuclear RNA associated)
- NGDN (neuroguidin)
- PDCD6IP (programmed cell death 6 interacting protein)
- RBX1 (ring-box 1)
- CDC50A (cell division cycle 50 P4-ATPase accessory subunit A)
- USP2 (ubiquitin specific peptidase 2)
- RHOXF1 (Rhox homeobox family member 1)
- GRIA4 (glutamate ionotropic receptor AMPA type subunit 4)
- NRXN1 (neurexin 1)
- TSLIG2 (tRNA splicing ligase complex subunit 2)
- AKAP8 (A-kinase anchoring protein 8)
- TRUB2 (TruB pseudouridine synthase family member 2)

Gene set: SCAF1
SR-related CTD-associated factor 1.  (NCBI Entrez Gene Database, 58506)
